# AB-87-LJ34_0.1uM

Organism: Homo sapiens
Source: Harmonizome dataset NIBR DRUG-seq U2OS MoA Box Gene Expression Profiles
Set type: drug perturbation
Association: gene-drug perturbation associations by differential expression of gene following drug perturbation
Measurement: gene expression by RNA-seq

Dose=0.1uM, (Z)-3-(5-((5-(4-nitrophenyl)furan-2-yl)methylene)-4-oxo-2-thioxothiazolidin-3-yl)propanoic acid targeting KRAS, AXIN1 (Novartis, 1641056)

Increased expression (4):
FTL, GSTP1, TIMM17B, HDGF

Decreased expression (14):
- ZNF740 (zinc finger protein 740)
- PPDPF (pancreatic progenitor cell differentiation and proliferation factor)
- RPL11 (ribosomal protein L11)
- MYL6 (myosin light chain 6)
- SF3B6 (splicing factor 3b subunit 6)
- MAGED1 (MAGE family member D1)
- JDP2 (Jun dimerization protein 2)
- NFKBIA (NFKB inhibitor alpha)
- RXYLT1 (ribitol xylosyltransferase 1)
- CDC20 (cell division cycle 20)
- PRRC2B (proline rich coiled-coil 2B)
- SENP1 (SUMO specific peptidase 1)
- SPG21 (SPG21 abhydrolase domain containing, maspardin)
- CMTM3 (CKLF like MARVEL transmembrane domain containing 3)

Link: https://pubchem.ncbi.nlm.nih.gov/compound/1641056
